# CRCGN014_HEPG2_24H:G21

Organism: Homo sapiens
Source: Harmonizome dataset Carcinogenome Chemical Perturbation Carcinogenicity Signatures
Set type: small molecule perturbation
Association: gene-small molecule perturbation associations by differential expression of gene following small molecule perturbation
Measurement: gene expression by L1000 assay

dioxane 40.8 um perturbation at 24 h in HEPG2 (Carcinogenome)

Increased expression (58):
- HERC6 (HECT and RLD domain containing E3 ubiquitin protein ligase family member 6)
- CCL2 (C-C motif chemokine ligand 2)
- LCN2 (lipocalin 2)
- BZW2 (basic leucine zipper and W2 domains 2)
- RPP38 (ribonuclease P/MRP subunit p38)
- E2F2 (E2F transcription factor 2)
- CBR3 (carbonyl reductase 3)
- ADRB2 (adrenoceptor beta 2)
- CHMP6 (charged multivesicular body protein 6)
- VAV3 (vav guanine nucleotide exchange factor 3)
- JADE2 (jade family PHD finger 2)
- KDM5A (lysine demethylase 5A)
- TIAM1 (TIAM Rac1 associated GEF 1)
- EPHB2 (EPH receptor B2)
- CCNF (cyclin F)
- EPN2 (epsin 2)
- NMU (neuromedin U)
- ABHD6 (abhydrolase domain containing 6, acylglycerol lipase)
- CARMIL1 (capping protein regulator and myosin 1 linker 1)
- DHDDS (dehydrodolichyl diphosphate synthase subunit)
- NUDT9 (nudix hydrolase 9)
- MLLT11 (MLLT11 transcription factor 7 cofactor)
- UBQLN2 (ubiquilin 2)
- AMDHD2 (amidohydrolase domain containing 2)
- DYRK3 (dual specificity tyrosine phosphorylation regulated kinase 3)
- CGRRF1 (cell growth regulator with ring finger domain 1)
- IKBKE (inhibitor of nuclear factor kappa B kinase subunit epsilon)
- IFI44L (interferon induced protein 44 like)
- CEBPD (CCAAT enhancer binding protein delta)
- FCHO1 (FCH and mu domain containing endocytic adaptor 1)
- IFIT1 (interferon induced protein with tetratricopeptide repeats 1)
- CHN1 (chimerin 1)
- FOXJ2 (forkhead box J2)
- FZD7 (frizzled class receptor 7)
- PLEKHA4 (pleckstrin homology domain containing A4)
- ZBP1 (Z-DNA binding protein 1)
- TMEM208 (transmembrane protein 208)
- KCNIP2 (potassium voltage-gated channel interacting protein 2)
- ROS1 (ROS proto-oncogene 1, receptor tyrosine kinase)
- KRT76 (keratin 76)
- RSAD2 (radical S-adenosyl methionine domain containing 2)
- GABRB2 (gamma-aminobutyric acid type A receptor subunit beta2)
- PSMB8 (proteasome 20S subunit beta 8)
- TRIM21 (tripartite motif containing 21)
- GPR39 (G protein-coupled receptor 39)
- GPATCH8 (G-patch domain containing 8)
- HOXC8 (homeobox C8)
- OSGEP (O-sialoglycoprotein endopeptidase)
- WNT6 (Wnt family member 6)
- TNFRSF1A (TNF receptor superfamily member 1A)
- CASP10 (caspase 10)
- LHX1 (LIM homeobox 1)
- ATP5MC3 (ATP synthase membrane subunit c locus 3)
- GABRR2 (gamma-aminobutyric acid type A receptor subunit rho2)
- GJD2 (gap junction protein delta 2)
- BET1L (Bet1 golgi vesicular membrane trafficking protein like)
- ATL2 (atlastin GTPase 2)
- RIGI (RNA sensor RIG-I)

Decreased expression (31):
PPP2R3C, PCNA, CCDC86, PCCB, CNDP2, SLC25A13, KDM3A, TM9SF3, CCNB1, MAPK13, ADI1, NGRN, ST6GALNAC2, FBXL12, CCNB2, TLE1, TARBP1, TRAPPC3, YME1L1, HMG20B, TOMM70, ALDH1A1, DERA, CHIC2, TXNRD1,
ERC2, HMGCS1, PSMD3, SERPINB7, EPCAM, VDAC1
